BRD-K68174511_torin-2_MDAMB231_24_h_10_um
Homo sapiens, Harmonizome dataset LINCS L1000 CMAP Signatures of Differentially Expressed Genes for Small Molecules

Set type: small molecule perturbation
Association: gene-small molecule associations by differential expression of gene following small molecule perturbation
Measurement: gene expression by L1000 assay

Increased expression (57):
- STX1A (syntaxin 1A)
- IL1R1 (interleukin 1 receptor type 1)
- KYNU (kynureninase)
- SLC2A3 (solute carrier family 2 member 3)
- CD55 (CD55 molecule (Cromer blood group))
- SQSTM1 (sequestosome 1)
- THEMIS2 (thymocyte selection associated family member 2)
- TSC22D3 (TSC22 domain family member 3)
- WIPI1 (WD repeat domain, phosphoinositide interacting 1)
- SPG11 (SPG11 vesicle trafficking associated, spatacsin)
- WIPF2 (WAS/WASL interacting protein family member 2)
- ITPR3 (inositol 1,4,5-trisphosphate receptor type 3)
- CHI3L1 (chitinase 3 like 1)
- FOXO4 (forkhead box O4)
- COLEC12 (collectin subfamily member 12)
- ZNF451 (zinc finger protein 451)
- CDKN1C (cyclin dependent kinase inhibitor 1C)
- VCAN (versican)
- SLC38A1 (solute carrier family 38 member 1)
- PIK3IP1 (phosphoinositide-3-kinase interacting protein 1)
- NUPR1 (nuclear protein 1, transcriptional regulator)
- 1060P11.3
- MXI1 (MAX interactor 1, dimerization protein)
- DDR1 (discoidin domain receptor tyrosine kinase 1)
- PIEZO2 (piezo type mechanosensitive ion channel component 2)
- SULT1A1 (sulfotransferase family 1A member 1)
- CXCL5 (C-X-C motif chemokine ligand 5)
- CPD (carboxypeptidase D)
- VNN1 (vanin 1)
- AKR1C1 (aldo-keto reductase family 1 member C1)
- CBS (cystathionine beta-synthase)
- KLHL24 (kelch like family member 24)
- SLPI (secretory leukocyte peptidase inhibitor)
- THBS2 (thrombospondin 2)
- NEU1 (neuraminidase 1)
- ALOX5 (arachidonate 5-lipoxygenase)
- LUM (lumican)
- SRPX (sushi repeat containing protein X-linked)
- TREM1 (triggering receptor expressed on myeloid cells 1)
- PER1 (period circadian regulator 1)
- ZNF277 (zinc finger protein 277)
- NPC1 (NPC intracellular cholesterol transporter 1)
- VSIG4 (V-set and immunoglobulin domain containing 4)
- DCN (decorin)
- CTSK (cathepsin K)
- CTSA (cathepsin A)
- SLC34A2 (solute carrier family 34 member 2)
- OPN3 (opsin 3)
- FBXL12 (F-box and leucine rich repeat protein 12)
- LAMA3 (laminin subunit alpha 3)
- AQP1 (aquaporin 1 (Colton blood group))
- RRAGD (Ras related GTP binding D)
- MFAP5 (microfibril associated protein 5)
- CFI (complement factor I)
- BHLHE41 (basic helix-loop-helix family member e41)
- FTH1 (ferritin heavy chain 1)
- PLIN2 (perilipin 2)

Decreased expression (57):
- ADRB2 (adrenoceptor beta 2)
- AMD1 (adenosylmethionine decarboxylase 1)
- APOBEC3B (apolipoprotein B mRNA editing enzyme catalytic subunit 3B)
- ASF1B (anti-silencing function 1B histone chaperone)
- CAV1 (caveolin 1)
- CCND1 (cyclin D1)
- CCND2 (cyclin D2)
- CCNE2 (cyclin E2)
- CD24 (CD24 molecule)
- CD99 (CD99 molecule (Xg blood group))
- CDC20 (cell division cycle 20)
- CDC6 (cell division cycle 6)
- CDK1 (cyclin dependent kinase 1)
- CENPU (centromere protein U)
- CSRP2 (cysteine and glycine rich protein 2)
- CTPS1 (CTP synthase 1)
- DKK1 (dickkopf Wnt signaling pathway inhibitor 1)
- DNAJC9 (DnaJ heat shock protein family (Hsp40) member C9)
- DRAP1 (DR1 associated protein 1)
- DTL (denticleless E3 ubiquitin protein ligase adapter)
- F3 (coagulation factor III, tissue factor)
- FABP5 (fatty acid binding protein 5)
- FEN1 (flap structure-specific endonuclease 1)
- FGF13 (fibroblast growth factor 13)
- GINS1 (GINS complex subunit 1)
- GINS2 (GINS complex subunit 2)
- GLIPR1 (GLI pathogenesis related 1)
- HMGB2 (high mobility group box 2)
- HNRNPAB (heterogeneous nuclear ribonucleoprotein A/B)
- IGFBP7 (insulin like growth factor binding protein 7)
- KIF20A (kinesin family member 20A)
- KRT13 (keratin 13)
- MAD2L1 (mitotic arrest deficient 2 like 1)
- MCM2 (minichromosome maintenance complex component 2)
- MCM3 (minichromosome maintenance complex component 3)
- MCM6 (minichromosome maintenance complex component 6)
- MSH6 (mutS homolog 6)
- MYBL1 (MYB proto-oncogene like 1)
- NKX3-1 (NK3 homeobox 1)
- NR2F2 (nuclear receptor subfamily 2 group F member 2)
- OLFM4 (olfactomedin 4)
- PCLAF (PCNA clamp associated factor)
- PCNA (proliferating cell nuclear antigen)
- PHLDA1 (pleckstrin homology like domain family A member 1)
- RANBP1 (RAN binding protein 1)
- RFC3 (replication factor C subunit 3)
- RRM2 (ribonucleotide reductase regulatory subunit M2)
- SERPINB2 (serpin family B member 2)
- SERPINE1 (serpin family E member 1)
- SERTAD2 (SERTA domain containing 2)
- SMS (spermine synthase)
- SUV39H1 (SUV39H1 histone lysine methyltransferase)
- TACSTD2 (tumor associated calcium signal transducer 2)
- TMEM158 (transmembrane protein 158)
- TSPYL5 (TSPY like 5)
- TYMS (thymidylate synthetase)
- VRK1 (VRK serine/threonine kinase 1)
